Organism: Homo sapiens
Source: Harmonizome dataset CM4AI KOLF21J CRISPRi Gene Perturbation Atlas
Set type: gene perturbation
Association: gene-gene perturbation associations by differential expression of gene A following perturbation of gene B
Measurement: gene expression by RNA-seq

Increased expression (200):
ANKRD30A, HTD2, LRRC63, GNG13, LGI1, KCNE1, GIPC3, HAO2, UNC45B, SLC9C2, TRIM77, SPINT3, C3AR1, MFAP5, RSPO1, SIGLEC9, OLIG2, CDKN2B, FAM237B, RASSF6, PITX1, TMEM184A, EN2, SMCO1, CHCT1,
PCDHGA12, SGCG, VXN, KRTAP5-2, GPAT2, MYL4, SPACA3, MSANTD5, GYS2, TSHZ1, BMP5, BMP3, VN1R1, ADTRP, C8orf48, IRF8, PTGDR2, EDAR, ZSWIM2, LIX1, SCRT2, C1orf162, APOBEC1, ARHGEF38, OR2L5,
NPFF, SASH3, FOXC2, GDF9, GDF7, DYNAP, OR52E5, PCDHB10, PTPRH, DDN, HORMAD1, ZNF467, TRPC7, CD160, ACER1, CAMP, PPARG, STX11, SLC46A3, TRIM31, LILRA6, ENPP6, ADRB1, PVRIG, OR2A1,
IZUMO4, ARL14EPL, EVI2A, PTHLH, ARL13A, IL9R, VSTM1, ZC3H11D, HK3, PRPH, FBXO40, C8orf89, SPMIP3, LOC124903372, LOC124902436, CALHM1, IHO1, CYP1A1, ANKRD60, SCNN1B, WASL-DT, MB, SLC17A3, LOC124906892, PPP1R27,
AICDA, WNT10B, ESPNL, TYR, NMBR, MOBP, CD27, COXFA4L2, LHX5, ACKR5, PGR, GPR62, AQP6, LRTM2, OR6B1, TEX55, OR13A1, C9orf57, NUTM2D, SLC7A4, GARIN6, ROM1, FGF18, LRRC74B, TTC36,
TGM6, ANXA8, RP1, NFILZ, POPDC2, ASCL3, CALML6, GP1BA, PRF1, PALMD, CCL25, ITGA11, RGS13, CFAP299, PYHIN1, CHRFAM7A, ELANE, MROH2A, UPK1B, TMEM267, ADARB1, TBC1D25, PRR7, RIPK2, APOB,
IL4R, ZIK1, GOLGA8H, KLHL1, MYH2, PCDH12, LTB, SCAF1, GNAL, VEGFA, IMPDH2, EID1, ISCU, SLC35F5, PRCC, ZNF367, FOXRED1, MTMR14, CENPF, PARD6B, EVL, METAP1, ODC1, ERG, SHCBP1L,
NIPSNAP1, RASSF7, NLRP10, LMOD2, BTC, SHISA8, MASP1, ST8SIA1, SMG5, DEMA1, LOC124901449, PEDS1, SATB2, ZMAT3, ZNF609, AGFG1, ZNF805, PLCD3, PLD1, SLC36A1, BPGM, HEATR1, GAN, TAGLN3, CTDSPL2

Decreased expression (79):
USP26, ATP2B3, POU3F4, DAND5, TPPP, CD22, ZAN, NPNT, TMIE, HPGD, DRP2, FRK, RAB44, MTTP, ZNF436, SOX18, FOSB, WDR93, RSPH4A, COL17A1, TP63, INCA1, WNT4, PCDHGA9, CXCR4,
ARMCX5-GPRASP2, ITGBL1, TBPL2, TSPAN4, CDC25C, BCL2L11, IL12RB2, SPNS2, MUC16, SULT1C2, MMP28, SPATA32, DUSP12, FAM20C, RPL36, USHBP1, UBN2, TSC2, GGA1, EBNA1BP2, MNAT1, GALNT16, RCSD1, ALDH4A1, ARHGEF28,
MST1R, AR, TSPYL5, SH3RF2, IL4I1, HACD4, PCDHGB7, MAGEA4, ALOX12B, MATCAP2, FAM50B, C2CD2L, EXOSC1, BIRC6, RAN, GSK3A, TMEM143, TINF2, TSPO, PCSK1, GMPPA, MRPL41, PPM1D, TMEM127, DYNC1LI1,
ZNF695, EEA1, GOT2, CST3

Set: RGS14
regulator of G-protein signaling 14. This gene encodes a member of the regulator of G-protein signaling family. This protein contains one RGS domain, two Raf-like Ras-binding domains (RBDs), and one GoLoco domain. The protein attenuates the signaling activity of G-proteins by binding, through its GoLoco domain, to specific types of activated, GTP-bound G alpha subunits. Acting as a GTPase activating protein (GAP), the protein increases the rate of conversion of the GTP to GDP. This hydrolysis allows the G alpha subunits to bind G beta/gamma subunit heterodimers, forming inactive G-protein heterotrimers, thereby terminating the signal. Alternate transcriptional splice variants of this gene have been observed but have not been thoroughly characterized. [provided by RefSeq, Jul 2008] (NCBI Entrez Gene Database, 10636)
